Organism: Mus musculus
Source: Enrichr library Gene Perturbations from GEO
Set type: genes differentially expressed after knockdown, knockout, mutation or overexpression of the named gene
Resource: http://www.ncbi.nlm.nih.gov/geo/

Up-regulated or higher (230):
Pcsk1n, Kdelr1, Prnp, Anapc5, Chchd2l2, Hgs, Flywch1, Glyr1, Cfl1, Usp5, Tnfrsf4, Uba1, Vcp, Skp1, Sirt2, Tmem151b, Cox6a1, Golga7, Tomm6, Cplx1, Zdhhc8, Ywhae, Fhl1, Kif1a, Pfn2,
Jund, Def8, Ctss, Mid1ip1, Rhob, Ubxn6, Palm, Mrpl20, Scd2, Laptm4a, Nudt3, Ube2n, Stmn2, Strn4, Cnp, Zcchc18, Rab11b, Morf4l2, Tmsb4x, Hk1, Gabarap, Epn1, Ero1a, Ppp2r1a, Arhgdia,
Gria2, Ndufa1, Tuba1b, Arf1, Eef2, Uchl1, Eef1a1, Rpl13a, Mif, Trim3, Lypla2, Dpf2, Rian, Gprasp1, Mt3, Mink1, Prkaca, B230219D22Rik, Slc25a3, Bex3, Mapk3, Kdm3b, Snx17, Gdi1, Rab15,
Tfg, Rab3a, Psap, Klc2, Coro2b, Dnajb2, Lrfn1, Uqcrc1, Rtl8a, Tmbim4, Atp1a3, Rpl38, Atp1b1, Aldoc, Arxes1, Clptm1, Nedd8, Cnpy3, Gng3, Fxr2, Coxfa4, Eif5a, Erdr1x, Plekhb1, Bex2,
Iscu, Wiz, Mapre3, Calr, Map2k1, Snrpn, Sncb, Pacs2, Psd, Aplp1, Arf5, Ep400, LOC100044627, Fth1, Morf4l1-ps1, Ubald1, Slc30a3, Actb, Mpnd, Spryd3, Tspyl4, Cox7a2l, Vamp2, Lce1i, Syn1,
Ccar2, Arhgdig, Gaa, Eif4a2, Ywhah, Samd4b, Cspg5, ADSS, Eno1b, Gm16374, Pnck, Gpr37l1, Gm4076, Tnfrsf1a, Cep20, Cct6a, Atp1b2, Map1lc3a, Ndfip1, Tspan7, Sparc, Ptms, Tprg1l, Rps14, Tle5,
Nsg2, Pea15a, Atp5mc3, GM19558, Tbc1d10b, Igsf8, Ppia, Rpl28, Gapdh, Itm2c, Hspd1, GM19974, S1pr1, Rpl10, Nptn, Thra, Plp1, Neurod2, Spock2, Tmem259, Syngr3, L1cam, Ncdn, Fkbp1a, Eef1a2,
H1f10, Tmcc2, Sparcl1, Dtx3, Cadm3, Nol6, Gap43, Gnai2, Srrm2, Slc25a22, Ndufs2, Pfkm, Tubb4a, Gabarapl1, Tff1, Hmga1b, Tcl1b3, Rps5, Hspa8, Spock1, Mbp, Rraga, Hpcal1, Picalm, Nsg1,
Bsg, Macroh2a1, Ppp4c, Usp11, Rplp1, Prrt1, Rpl31-ps12, Ank, Per1, Oaz2, Gsk3a, Snhg11, Basp1, Apoe, Wbp2, Slc22a17, Klhl26, Ndufa12, Syt11, Rps23, Dynlrb1, Rnf220, Rrp1, Rpl3, Fam131a,
Ndufv3, Ubb-ps, Pink1, Cntn1, Pfn1

Down-regulated or lower (370):
Ube2g1 Ndufa8 Scg3 Cacna2d1 Chmp4b Camkk2 Spcs3 Nckap1 Gabrd Ppm1b Dusp6 Mef2c Rap1gap Nrgn Nap1l1 Mpc2 Midn Itpr1 Cplx2 Junb Pcna Crip2 Pi4ka Arhgef12 Cacnb3
Kalrn Dusp1 Gm6788 Cxxc5 Syt1 Egln1 Tnnc1 Ggt7 Oxr1 Rpl17-ps9 Pura Pgam1 Adcy2 Pdzrn3 Pdhb Mapk8ip2 Cox7c Ttc3 Cbx4 C1qtnf4 Nefm Rtn4 Nnat Snrpd2 Slc6a17
Kcnk1 Pak1 Lmo4 Camk2a Synpo Ttc19 Chgb Ei24 Pja2 Syne1 Psmc3 Lztr1 Tcf4 Fam81a Ackr1 Rbx1 Slc6a1 Ccl27al Ca10 Prkce Eef1g Ppa1 Snap47 Ndrg3 Sez6l2
Ndufa11 Kcnip3 Cbx6 C1ql3 Tmem132a Arrb1 Rps7 Nrsn1 Cltc Atp6v0c Scg5 Hba-a2 Gm3579 Mlc1 Ca2 Arln Vip Ptprd Mesd Mtpn Tsc22d1 Gm10709 Gm11847 Extl3 Ppme1
Idh3b Chchd2 Gm12508 Rnasek Ndufv2 Osbpl1a Rpl12 Cop1 Vdac2 Camta2 Impact Reln Kcnk2 Ddx50 Mtch1 Timm23 Scn1b Rgs7 Thy1 Glul Fhod3 Mapk1 Ttc7b Tsnax Map2
Noct Vti1b Pcsk2 Rbbp7 Ngef Ppp2r2b Fbxw7 Map4k3 Pin1 Atp5f1a Kctd17 Cacna2d3 Tmem68 Rps6-ps4 Nsmf Ccdc186 Ldha Ppp3ca Gdf1 Pld3 Camk2g Mast3 Omg Fabp3 Myt1l
Wsb2 LOC630855 Septin7 Sgtb Abhd12 Cadps BC094435 Zmat3 Hnrnpa3 Htra1 Kcnc1 Rcan2 Trim44 Rnf44 Rock2 Mmd Mprip Atp1a1 Lpgat1 Ipo7 Itpka Septin11 Rps18-ps6 Scamp1 Atp6v0d1
Hint1 Pip4k2c Myo5a Hsbp1 Camkv Gstm5 Bbln Igfbp4 Stt3b Sort1 Nsf Astn1 Hcn1 Serpini1 Rnf157 Trappc10 Maged1 Cyfip2 Josd1 Rbfox1 Atp5mc1 Ndufb8 Mlf2 Rnf10 Jdp2
R3hdm1 Selenot Gria1 Rps29 Kcnb1 Pgk1 Atp5f1c Arpp21 Ubc Nefl Sh3gl2 Klc1 Rpl39 Pcp4 Apbb1 Sdha Arpc2 Msmo1 Gad1 Ccni Smyd2 Snx10 Rap1gds1 Rnf145 Bhlhe40
Mpc1 Rps3 Ppp3r1 Adgrl1 Tuba1a Uqcrfs1 Zmynd8 Ccl27b Nr4a1 Gnb2 Ndufb3 Fos Usp2 Rplp0 Npepps Gabra1 Nrcam Rab3b Atp2b2 Git1 Gm5526 Plk2 Slc30a4 Stx1a Ap3s1
Arpp19 Lingo1 Ahcyl1 Wdr45b Ppp1cc Cdk9 Trrap Eif3c Rtn3 Mapk6 Atp2a2 Olfm1 Gabrg2 Cck Ndufa6 Brinp1 Ntm Cdk16 Zbtb18 Khdrbs3 Rmnd5a Malat1 Smim48 Kcna1 Atp6v1h
Ldhb Amph Gtf3c1 Rpl8 Supt5 Ndufs3 Atp5me Ccn3 Eif3f Rab6b Chst1 Prkcb Arc Rgs4 Napb Rpl19 Rpl27a Parp6 Cdk2ap1 Marchf6 Lamp5 Nme2 Gpbp1 Scg2 Ptk2b
Hsph1 Gm10268 Cacng2 Vsnl1 AW549877 Nbea Farp1 Gm11702 Ncald Cox6c Rpl7a Enc1 Mef2d Rogdi Cops3 Dusp14 Sesn3 Dynll1 Efhd2 LOC100045866 Ube2b Slitrk1 Fgf12 Btbd10 Snap91
Sub1 Srp54a Atp6ap2 Trim37 Gabrb2 Sptbn2 Rps2 Nlk Rasl11b Atp6v1d Wnk1 Ndrg4 Chn1 Hax1 Ramp1 Scn2a Hbb-b1 Hnrnpu C1qbp Nptx1 Stard8 Rack1 Ttr Ptgds Ak5
Rtn4r Cacng3 Egr1 Smarcd3 Prkar1b Hrh3 Bnip3 Kif5c Abhd8 Psd3 Ptn Add1 Ankrd13c Dgkz Gpm6b Atp6ap1 Cpe Gde1 Cap2 Hmgcs1

Gene set: Atxn1 Knock-in mouse GSE2867 sample 260
Study: GSE2867
